Set: GSE160373_6_v_3_pparg_mouse
Species: Mus musculus (genes given as human orthologs)
Database: Harmonizome dataset RummaGEO Gene Perturbation Signatures
Description: gavaged dehpï¼x88625 mg/kg bwï¼x89 28 days [wt strain c57bl/6 liver sex male wild type agent bw) vs gavaged dehpï¼x88625 mg/kg bwï¼x89 90 days [ko strain c57bl/6 liver sex male macrophage specific pparg knockout agent bw) (RummaGEO, )
Study: GSE160373
Link: https://rummageo.com/term-search?q=GSE160373
Set type: gene perturbation
Association: gene-gene perturbation associations by differential expression of genes across RNA-seq samples from NCBI GEO
Measurement: gene expression by RNA-seq

Increased expression (260):
BRSK2, MCM10, MTSS1, NPR2, NFIX, SLC25A32, CLCN2, SYT13, BHLHE40, FBXO9, CREBL2, RNF146, PA2G4, IL12RB1, TIMP4, SEPHS2, PPP3CB, EIF3K, KLHL2, NEB, SLC1A2, LIN52, PAH, LANCL1, RNASEH2A,
C8B, BAAT, TMEM45B, SLC1A6, SLC7A6, VEGFD, EFHB, TEF, TACC1, ALDH1A2, NARF, SYNE4, CAMK2N1, ISL1, NR1H4, SCARB2, CES3, GRM8, TMEM215, SUSD4, IGF1, CFAP20, VAMP4, OR10W1, EVA1A,
LAMA3, ALKBH5, UBE2Q2, CADPS2, ACE, CC2D2B, CNMD, PITPNM2, ZCCHC24, OLFML1, MAP2K6, ARHGAP42, BNIP3, C19orf12, PDILT, CXCL12, CHD7, MYLK, CEBPA, SNTG2, ZNF180, RRP8, HIF1AN, PER2, TK1,
NUCLEOLIN, PER3, STEEP1, SMIM5, DDX31, CDADC1, MBNL1, LEMD2, RHOQ, ZNF277, STBD1, SLCO1B3, PLEKHA5, NCAM2, DIPK2B, TSPAN12, HNMT, ADGRF1, ZNF445, TIAL1, MBD1, GYS2, TSHZ1, PPY, CDKL5,
PTN, GNAI1, CLMN, IL1RAP, WDFY1, DNASE2B, MIA2, C6, UGP2, PCCB, SLC9B1, RASSF3, IP6K1, S100B, DBP, CRY2, FGFR1, KLRG1, PPIG, PARD3B, AIFM3, CTNS, KALRN, PCDH19, TBC1D15,
YPEL3, AP3B2, C21orf91, ERAP1, GNA12, CSPG4, LRIG3, GTF3C2, STK32A, ZNRF1, ITCH, CYP7B1, MADD, DNAJC7, XBP1, NOX4, OSBPL1A, TSPAN13, SIRT3, PHF7, EGFR, UPP2, RBPJL, SLC30A9, MAN2A1,
USP16, BDH2, DCUN1D1, CYP2E1, ACSL6, ATXN7L3, F13B, RAB15, ARL6IP1, PROS1, PPP1R9A, TIAM2, ZBTB7C, MRO, MGAT2, SPDYA, WASHC2C, IRX1, SLC2A4, KCNAB2, PITX3, ENPP5, ZHX2, TADA2B, GOLGA3,
TSHZ2, APEH, ENPP2, FUZ, BARX1, IL15RA, MALL, MYO18A, EEF2, SNW1, CDKN1B, ACVR1B, PPP2R5E, SERPINE2, ADH7, PGF, CIART, MORN1, F2R, SIX1, APBB3, HOMER2, XIAP, MCTP2, DCAF8,
BMF, USP2, MEPCE, ACSM5, P2RX4, NCBP3, GHRL, MMP15, FGF7, EIF4EBP3, HLF, RAPGEF4, SLC2A5, FAM76A, MINDY3, CASK, ATP11C, CAV1, GSS, INPP4A, NGEF, DNAJC5, SLC35E3, N4BP2, MATR3,
ACVR2B, EPS8L3, ZNF775, NAA60, RNF31, TRIM3, ACADSB, ALCAM, POLR3E, COQ10B, PCSK7, DTNA, ARNT2, LIFR, CNPPD1, CYP2U1, CADM4, CCDC85B, TMEM217B, RBL2, TTC39C, GCK, MAT2B, GPCPD1, ELOVL3,
SST, SMARCC2, RUFY3, POLR3H, CRIP1, DPY19L3, COL6A5, CEACAM16, TRIP4, NALF2

Decreased expression (461):
TMEM144, SLC45A3, HMGCL, CA2, PLTP, HADHB, ABHD4, ACLY, PGK1, GREB1L, ELOVL1, KDM2B, FADS2, LSS, TSPAN14, GZMB, PGD, MTMR11, P2RY14, SEPTIN5, ACAT1, EFCAB11, KIF24, ST7, HSD17B4,
ACOT8, KLHL7, FABP1, DENND2B, TLCD2, GPAT3, TSR2, MCRIP2, KPNB1, ITGA6, RALGPS1, TMEM70, PXMP4, LRRC51, SPG7, PSMD4, NBEAL2, CDKN2C, ZBTB21, NPAS2, AQP3, VAC14, ATG12, CHMP2B, HIBCH,
HYCC1, SLC19A2, CDKN1C, SCPEP1, PLBD1, INSYN1, SC5D, CLPX, NDRG1, FAM89A, CYP17A1, CTNNA2, MGST3, IL18BP, PYROXD2, CRLS1, DHCR24, PTPA, SRXN1, NKIRAS2, PGRMC2, PAQR9, GAL3ST1, DRC1, ADIPOR2,
MICU1, HSDL2, THNSL2, ADH1C, ACOX1, FOXG1, UCK1, SYNPO, ABHD2, ACO2, UCP2, UQCRFS1, LCLAT1, RCN2, CHIC1, SAE1, COQ4, CAMKK2, SALL4, RSPH4A, AGPAT3, GRAMD4, HPRT1, TEN1, GOLM1,
LLGL2, NCKAP5, ATP5PB, AFP, C6orf89, ACADM, COL12A1, SLC1A4, UNC119, NDUFS2, COX6B2, MMADHC, ACADL, NET1, GLRX3, SH2D4A, TNFRSF10B, NID2, HYDIN, TMCO6, TJP3, NFE2L1, EHHADH, TUBA8, POMT1,
SEPTIN11, AAAS, ANO10, HADHA, UBE2H, SDCBP2, PSMD14, MOGAT1, CKS2, PRXL2A, SLC22A15, COPS6, ACADVL, NDFIP2, DLST, TMEM62, PAFAH2, LPL, CHCHD2, TRMT9B, NDUFAB1, GPRC5B, ALDH9A1, RMI2, HMGB3,
CPT2, LIG1, LAMB3, SUCLG1, RAB1B, PNPLA3, TUFM, SLC25A3, DDIT4L, DBI, TPM1, BPNT1, PPP2R5C, BMPER, TEC, TALDO1, RNF144A, DRAM2, PGM1, AGK, SIGMAR1, SNX12, COQ6, GPRASP3, PROM1,
BNIP5, MBOAT7, LACC1, ATP9A, TCF24, IGSF11, NT5E, ADAMTS15, DCTN5, CRAT, FKBP1A, SKP1, MGLL, MOCOS, MVD, ABCC4, ATP5F1C, SGSM2, FASN, GATB, LEPROTL1, PLIN5, PRSS16, YPEL2, OTOP1,
PPP1R27, CCL24, CBR1, UBQLN2, SLC45A4, EPHX2, PCTP, GRAMD1B, SCN4B, SRC, SYBU, KLHDC2, ACSS3, CDKN1A, TFCP2, EGLN3, CERKL, LRRIQ3, DTNB, DDC, PSMB5, PSMB2, CAPN10, ITGA3, BKGD,
CHRNA2, SMIM3, PLIN2, GALE, DECR2, BTG1, TMEM41B, ACSL5, ST3GAL6, FOXH1, DDHD1, VCP, SNRPA1, VWA8, PLA2G4F, SEPTIN9, PHOSPHO1, CRIP2, SYT12, TCN2, ABHD3, CDCP1, SEC14L2, SLC27A4, ETFDH,
RFK, HSPE1, ECI1, PDHA1, NAPEPLD, BCS1L, JAZF1, ARMC9, CTSC, PRELID2, PLEKHH1, LEO1, PGAM1, CYP51A1, CHKA, ECH1, ENDOD1, PSMA1, GGCT, DEF8, SLC25A10, TEX54, LPCAT3, AMN, TPM2,
TMEM82, MREG, SERINC2, ATP5IF1, INSIG2, MAPK9, ATP5MC3, MCM2, GFM1, HSPD1, BSG, HMGCS2, SLC39A5, SLC18A1, RAD51B, TIPE3, PHB1, HACD1, TP53BP1, RTN4, BMAL1, CAPRIN1, ANKS6, FDFT1, RPIA,
NOL3, ASAP2, ANK2, ABCD3, DUOXA1, UBE2F, ATP2B2, MTCH2, SUMO3, PIK3C2G, SPIRE2, PLD3, MS4A8, NUDT5, UQCRC2, TUBB4B, APMAP, LYSMD2, SUCLG2, IBA57, EEPD1, DMPK, MPC2, CHCHD3, HACD3,
ABTB2, FADS1, ECI2, CTSD, LRFN3, MCU, CDX4, TMPRSS4, TUBB2A, OR13J1, PSMC1, ACSF2, VNN1, FERMT1, BLCAP, RTN3, TFCP2L1, CS, GALK1, SCN8A, LIPA, ACSF3, GNPAT, TMPRSS2, CCDC120,
PLS1, PDK4, SELENOI, MED12L, TCEAL8, MAL2, KRT20, ME1, CPOX, ARPP19, SLC25A5, EIF2S3, ROGDI, AJUBA, SLC22A14, ANAPC5, INSIG1, ELOVL7, NLN, HPCA, FABP3, FAM110A, AQP7, AIG1, TARS1,
GHITM, LY6D, SEPTIN10, RCAN2, MDH2, HMGCS1, DECR1, CCNG2, GARIN1A, SEMA5B, SLC22A5, PLAAT3, TMEM135, HSD17B12, GSTCD, SPTLC2, SCAMP5, C11orf86, SLC16A1, CTSE, HMGN1, DPF3, ELOVL5, MMD, SLC16A11,
CCT3, CDA, HAO2, BAIAP2L1, MIPEP, HADH, TMEM98, SZRD1, ACSL3, RNPEPL1, TAFA2, KHSRP, TRIM2, IMMT, HSD17B7, CD36, PLA2G4D, PTCD3, PXDC1, NADK, PLA2G7, PYGO1, MELTF, UPP1, MYO7B,
STK16, PMM1, H6PD, RETSAT, SLC52A2, RUMY1, NPNT, MRPL13, GPAM, TENM3, PISD, SPON2, PRDX3, HSPA9, SLC6A19, ANXA2, STT3B, FCGRT, SLC25A20, HACL1, YBX3, MOB3A, MTHFR, ABHD6, ATP5F1B,
PALLD, DNAJC15, PSMC4, TTC39A, PMPCB, MORC4, TJP2, RTF2, ANXA5, CYP20A1, PBDC1
